Gene list: Methylprednisolone succinate_NCI-H2030
Species: Homo sapiens
Database: Harmonizome dataset Tahoe Therapeutics Tahoe 100M Perturbation Atlas
Description: Methylprednisolone succinate perturbation in NCI-H2030 cell line (Tahoe Therapeutics)
Set type: drug perturbation
Association: gene-drug perturbation associations by differential expression of gene following drug perturbation
Measurement: gene expression by RNA-seq

Increased expression (100):
- GAPDH (glyceraldehyde-3-phosphate dehydrogenase)
- PM20D1 (peptidase M20 domain containing 1)
- ROBO2 (roundabout guidance receptor 2)
- HSP90AA1 (heat shock protein 90 alpha family class A member 1)
- MCL1 (MCL1 apoptosis regulator, BCL2 family member)
- P4HB (prolyl 4-hydroxylase subunit beta)
- FTH1 (ferritin heavy chain 1)
- HSP90B1 (heat shock protein 90 beta family member 1)
- RPS4Y1 (ribosomal protein S4 Y-linked 1)
- PHF20 (PHD finger protein 20)
- HNRNPA2B1 (heterogeneous nuclear ribonucleoprotein A2/B1)
- ITGB1 (integrin subunit beta 1)
- TPM3 (tropomyosin 3)
- GPRC5A (G protein-coupled receptor class C group 5 member A)
- BRD2 (bromodomain containing 2)
- HSP90AB1 (heat shock protein 90 alpha family class B member 1)
- CALR (calreticulin)
- SRGAP1 (SLIT-ROBO Rho GTPase activating protein 1)
- CRIM1 (cysteine rich transmembrane BMP regulator 1)
- ERO1A (endoplasmic reticulum oxidoreductase 1 alpha)
- AKAP13 (A-kinase anchoring protein 13)
- DOCK4 (dedicator of cytokinesis 4)
- HNRNPC (heterogeneous nuclear ribonucleoprotein C)
- DOCK5 (dedicator of cytokinesis 5)
- CNOT1 (CCR4-NOT transcription complex subunit 1)
- GDA (guanine deaminase)
- SNRNP200 (small nuclear ribonucleoprotein U5 subunit 200)
- MYOF (myoferlin)
- CMIP (c-Maf inducing protein)
- SMOC1 (SPARC related modular calcium binding 1)
- WAC (WW domain containing adaptor with coiled-coil)
- SVIL (supervillin)
- EEF1A1 (eukaryotic translation elongation factor 1 alpha 1)
- EGFR (epidermal growth factor receptor)
- UBASH3B (ubiquitin associated and SH3 domain containing B)
- PPP1R15A (protein phosphatase 1 regulatory subunit 15A)
- PTP4A1 (protein tyrosine phosphatase 4A1)
- HNRNPU (heterogeneous nuclear ribonucleoprotein U)
- LDHA (lactate dehydrogenase A)
- PTPN14 (protein tyrosine phosphatase non-receptor type 14)
- KYNU (kynureninase)
- ARIH1 (ariadne RBR E3 ubiquitin protein ligase 1)
- SOD2 (superoxide dismutase 2)
- PCBP2 (poly(rC) binding protein 2)
- PARD3 (par-3 family cell polarity regulator)
- MEF2D (myocyte enhancer factor 2D)
- MLLT10 (MLLT10 histone lysine methyltransferase DOT1L cofactor)
- VIM (vimentin)
- BCAR3 (BCAR3 adaptor protein, NSP family member)
- NUP58 (nucleoporin 58)
- NFKBIA (NFKB inhibitor alpha)
- USP36 (ubiquitin specific peptidase 36)
- LMO7 (LIM domain 7)
- DSCAM (DS cell adhesion molecule)
- CITED2 (Cbp/p300 interacting transactivator with ED-rich tail 2)
- SHANK2 (SH3 and multiple ankyrin repeat domains 2)
- GLS2 (glutaminase 2)
- FTO (FTO alpha-ketoglutarate dependent dioxygenase)
- FLNA (filamin A)
- TTC28 (tetratricopeptide repeat domain 28)
- MED13 (mediator complex subunit 13)
- ABL2 (ABL proto-oncogene 2, non-receptor tyrosine kinase)
- CTBP2 (C-terminal binding protein 2)
- DYNC1H1 (dynein cytoplasmic 1 heavy chain 1)
- SIK3 (SIK family kinase 3)
- WDR20 (WD repeat domain 20)
- HIVEP2 (HIVEP zinc finger 2)
- INO80 (INO80 complex ATPase subunit)
- TAF15 (TATA-box binding protein associated factor 15)
- ECT2 (epithelial cell transforming 2)
- MARCHF6 (membrane associated ring-CH-type finger 6)
- EEF1G (eukaryotic translation elongation factor 1 gamma)
- PPFIBP1 (PPFIB scaffold protein 1)
- ATF6 (activating transcription factor 6)
- TPR (translocated promoter region, nuclear basket protein)
- KMT2E (lysine methyltransferase 2E (inactive))
- SLC7A5 (solute carrier family 7 member 5)
- TBL1XR1 (TBL1X/Y related 1)
- SMAD3 (SMAD family member 3)
- CIB1 (calcium and integrin binding 1)
- PRR16 (proline rich 16)
- IQGAP1 (IQ motif containing GTPase activating protein 1)
- AP2B1 (adaptor related protein complex 2 subunit beta 1)
- KIF1B (kinesin family member 1B)
- KAT6B (lysine acetyltransferase 6B)
- EEF2 (eukaryotic translation elongation factor 2)
- RBMX (RNA binding motif protein X-linked)
- UHMK1 (U2AF homology motif kinase 1)
- HNRNPM (heterogeneous nuclear ribonucleoprotein M)
- UMAD1 (UBAP1-MVB12-associated (UMA) domain containing 1)
- PCNX4 (pecanex 4)
- ZC3HAV1 (zinc finger CCCH-type containing, antiviral 1)
- SPTBN1 (spectrin beta, non-erythrocytic 1)
- PPP3CA (protein phosphatase 3 catalytic subunit alpha)
- MBNL1 (muscleblind like splicing regulator 1)
- MITF (melanocyte inducing transcription factor)
- ALCAM (activated leukocyte cell adhesion molecule)
- TBC1D8 (TBC1 domain family member 8)
- CFDP1 (chromatin remodeling protein CFDP1)
- ANXA5 (annexin A5)

Decreased expression (100):
MT2A TXNRD1 TMSB10 AKAP12 IGF2 PITPNC1 TPT1 SIPA1L1 NRG1 RAD51B TM4SF1 PDE4D STC1 RPL4 CALM2 RPL37A COXFA4L3 IER3 EIF5B KTN1 CXCL8 RPS12 MKI67 KLF6 RPL31
ITGA2 EFNA5 RACK1 ZMYND8 CAVIN1 RSL1D1 RPS16 KPNB1 RPS19 RPL5 RPS27A PFDN2 PNISR ATP1B3 NAV3 CENPF RPS25 MAPK8 THSD4 RPS23 SLC38A1 RPS21 GOLGA4 WWOX SEMA3C
RPL17-C18orf32 CD44 LAMB1 MTHFD2L ACTG1 DYNC1LI2 MT1X PSMA7 USP34 EPGN ARPP19 ZNF292 RBMS3 RPL34 MIS18BP1 TUT4 UQCRB UBE2K GOLM2 CLTC AP3B1 RPS2 NPM1 MAP1B UPP1
NDRG1 LUC7L3 DLG1 MYL12A RPS24 ATXN10 EDIL3 YWHAB NEDD4 BABAM2 ATXN1 GLIS3 FAF1 MBTPS1 XPO1 EHBP1 RPL9 ROCK2 GPC6 NEGR1 RPLP1 GPHN SPIDR PSMD14 ZFAND6
